Gene list: CRCGN010_HEPG2_24H:F14
Species: Homo sapiens
Database: Harmonizome dataset Carcinogenome Chemical Perturbation Carcinogenicity Signatures
Description: dimethylformamide 21.3 um perturbation at 24 h in HEPG2 (Carcinogenome)
Set type: small molecule perturbation
Association: gene-small molecule perturbation associations by differential expression of gene following small molecule perturbation
Measurement: gene expression by L1000 assay

Increased expression (30):
- E2F2 (E2F transcription factor 2)
- PPARG (peroxisome proliferator activated receptor gamma)
- LPAR2 (lysophosphatidic acid receptor 2)
- UBQLN2 (ubiquilin 2)
- DYNLT3 (dynein light chain Tctex-type 3)
- DNAJB2 (DnaJ heat shock protein family (Hsp40) member B2)
- ST3GAL5 (ST3 beta-galactoside alpha-2,3-sialyltransferase 5)
- NOTCH1 (notch receptor 1)
- JADE2 (jade family PHD finger 2)
- RXYLT1 (ribitol xylosyltransferase 1)
- DENND2D (DENN domain containing 2D)
- SATB1 (SATB homeobox 1)
- STIMATE (STIM activating enhancer)
- CHMP6 (charged multivesicular body protein 6)
- PEX11A (peroxisomal biogenesis factor 11 alpha)
- CLPX (caseinolytic mitochondrial matrix peptidase chaperone subunit X)
- MINDY1 (MINDY lysine 48 deubiquitinase 1)
- CXCL2 (C-X-C motif chemokine ligand 2)
- GATA2 (GATA binding protein 2)
- CCNF (cyclin F)
- CBR3 (carbonyl reductase 3)
- PLS1 (plastin 1)
- STK10 (serine/threonine kinase 10)
- MAP7 (microtubule associated protein 7)
- HLA-DMA (major histocompatibility complex, class II, DM alpha)
- NFE2 (nuclear factor, erythroid 2)
- STX10 (syntaxin 10)
- GPATCH3 (G-patch domain containing 3)
- KDM5A (lysine demethylase 5A)
- CHSY1 (chondroitin sulfate synthase 1)

Decreased expression (25):
CCNB2, HERPUD1, NGRN, GNAS, KDM3A, CNDP2, PCNA, VDAC1, FABP5, C2CD5, TARBP1, ITFG1, LDHD, CAB39, PKIG, PPP2R5E, CCDC86, RNF167, VAT1, POLR2I, SLC35F2, MTHFD1, TBCB, CDC20, CDKN1B
